# SH2D5

Organism: Homo sapiens
Source: Harmonizome dataset CM4AI KOLF21J CRISPRi Gene Perturbation Atlas
Set type: gene perturbation
Association: gene-gene perturbation associations by differential expression of gene A following perturbation of gene B
Measurement: gene expression by RNA-seq

SH2 domain containing 5.  (NCBI Entrez Gene Database, 400745)

Increased expression (195):
PLA1A, PTPRC, SPAM1, OR52A5, CD209, TNFRSF6B, KRT20, ATXN7, IL5RA, OSR2, IGFL2, SERPINA11, PIGQ, SBK3, CFHR3, PLEKHG7, PDE6C, VTN, SLC26A1, ROBO4, SDR9C7, PERM1, OR2J3, NPIPA3, NPIPA8,
SMDT1, CRYGA, C2orf78, MPP4, ABCA4, STEAP4, SPAG8, LEMD2, TCP11, SLC16A6, GFAP, KCNMB1, NOTUM, OR2AJ1, GPHB5, PARP11, KCNE2, ACVRL1, BOLA2, PCDHB11, CATSPERH, SPACDR, RTL9, ASDURF, TTLL13,
VSIR, EIPR1, HAO1, GPX5, TERB1, CCDC197, CCDC188, OR9H1, SPMAP2, CIMIP7, SPEGNB, THSD8, RPS21-DT, CIMAP1C, CD8B2, LTB4R2, LRTM3, APOBEC3H, TBX3, LYLDT1, TLR8, TLR7, NHLRC1, C1orf162, CKM,
CD48, C1QL2, CREB3L3, OR2L2, TMEM40, SPATA25, OR51M1, TAF1L, VCX3B, MTMR11, POLD3, CLDN22, IRF5, COX7B2, KCNK4, SIGLEC15, PCDHGB5, APOD, APOH, PRSS38, ZIM2, HS3ST6, PHOSPHO1, OPRK1, GABRD,
PENK, ZMYND10, TSPAN32, EREG, PLA2G12B, MYLK2, PCDHGA7, RSPH10B, MUC13, COL6A5, PTPN22, CALHM3, TMEM132D, MYPOP, ARR3, C11orf91, CLDN34, PIP, NXNL1, DYDC1, CTSE, CARD9, PTPN7, PSMA8, LRIG2,
IFNE, TAS2R41, GCSAML, TTC24, SLC17A1, HLA-DQB2, GALNT5, NLRP8, IRX5, RNASE6, ALDH8A1, ARGFX, CCDC166, TYR, SERPINB7, LPAR5, CARNS1, LHX2, ITPKA, LAMP3, CD8A, CLCNKA, FZD1, STMND1, NAP1L2,
CKS2, TMED6, TCF19, SF3B3, HACL1, KCTD10, PTPN3, UNKL, MLF1, LGR4, PPP3CB, UTP20, COL9A1, CCM2L, TCHP, UGDH, SIMC1, H4C16, ELAPOR2, MYH7B, ORM2, FAM186B, RANGAP1, SIK2, POLB,
DPF1, E4F1, MRPL57, PMP22, CMYA5, TMEM62, ZNF823, TRIM3, TMED2, OTUD5, KDM1B, CHST14, TRIM2, GSR, TPD52L1, DCAF12, NEURL4, ABHD17B, CREM, FAH

Decreased expression (94):
- EGFL6 (EGF like domain multiple 6)
- LIPH (lipase H)
- DPH6 (diphthamine biosynthesis 6)
- GM2A (ganglioside GM2 activator)
- DEFB134 (defensin beta 134)
- C5AR1 (complement C5a receptor 1)
- AK1 (adenylate kinase 1)
- TMEM150B (transmembrane protein 150B)
- SERPIND1 (serpin family D member 1)
- SMYD1 (SET and MYND domain containing 1)
- NGFR (nerve growth factor receptor)
- PRSS22 (serine protease 22)
- VENTX (VENT homeobox)
- NXPH4 (neurexophilin 4)
- SGPP2 (sphingosine-1-phosphate phosphatase 2)
- ANKEF1 (ankyrin repeat and EF-hand domain containing 1)
- FAM90A1 (family with sequence similarity 90 member A1)
- ACTL10 (actin like 10)
- WNT9B (Wnt family member 9B)
- B3GNT8 (UDP-GlcNAc:betaGal beta-1,3-N-acetylglucosaminyltransferase 8)
- RASD1 (ras related dexamethasone induced 1)
- PRPS2 (phosphoribosyl pyrophosphate synthetase 2)
- NPPC (natriuretic peptide C)
- E2F3 (E2F transcription factor 3)
- CCL25 (C-C motif chemokine ligand 25)
- HCK (HCK proto-oncogene, Src family tyrosine kinase)
- ADAM2 (ADAM metallopeptidase domain 2)
- TIGD3 (tigger transposable element derived 3)
- KASH5 (KASH domain containing 5)
- AQP4 (aquaporin 4)
- ETNPPL (ethanolamine-phosphate phospho-lyase)
- ANKRD53 (ankyrin repeat domain 53)
- AWAT1 (acyl-CoA wax alcohol acyltransferase 1)
- CFAP276 (cilia and flagella associated protein 276)
- CFAP65 (cilia and flagella associated protein 65)
- FCGR2A (Fc gamma receptor IIa)
- PHF24 (PHD finger protein 24)
- SELENOF (selenoprotein F)
- RAB33A (RAB33A, member RAS oncogene family)
- OXT (oxytocin/neurophysin I prepropeptide)
- SEMA6C (semaphorin 6C)
- GGACT (gamma-glutamylamine cyclotransferase)
- CREG2 (cellular repressor of E1A stimulated genes 2)
- PKLR (pyruvate kinase L/R)
- COL6A6 (collagen type VI alpha 6 chain)
- FBLL1 (fibrillarin like rRNA 2'-O-methyltransferase 1)
- SHISAL2A (shisa like 2A)
- CFAP299 (cilia and flagella associated protein 299)
- EOGT (EGF domain specific O-linked N-acetylglucosamine transferase)
- PXDN (peroxidasin)
- UNC5D (unc-5 netrin receptor D)
- RNF185 (ring finger protein 185)
- ARL5B (ARF like GTPase 5B)
- ERLEC1 (endoplasmic reticulum lectin 1)
- SHISA9 (shisa family member 9)
- NFS1 (NFS1 cysteine desulfurase)
- CEP170B (centrosomal protein 170B)
- MPZL2 (myelin protein zero like 2)
- STAG3 (STAG3 cohesin complex component)
- STRADB (STE20 related adaptor beta)
- METTL1 (methyltransferase 1, tRNA methylguanosine)
- KCNMA1 (potassium calcium-activated channel subfamily M alpha 1)
- LDHB (lactate dehydrogenase B)
- MYRIP (myosin VIIA and Rab interacting protein)
- MANEA (mannosidase endo-alpha)
- LRRTM4 (leucine rich repeat transmembrane neuronal 4)
- ID3 (inhibitor of DNA binding 3)
- C22orf15 (chromosome 22 open reading frame 15)
- RPL15 (ribosomal protein L15)
- TMA16 (translation machinery associated 16 homolog)
- RPS25 (ribosomal protein S25)
- SPOCK3 (SPARC (osteonectin), cwcv and kazal like domains proteoglycan 3)
- DOCK5 (dedicator of cytokinesis 5)
- NUAK1 (NUAK family kinase 1)
- TAF8 (TATA-box binding protein associated factor 8)
- MAML3 (mastermind like transcriptional coactivator 3)
- LMNB1 (lamin B1)
- HCN3 (hyperpolarization activated cyclic nucleotide gated potassium channel 3)
- RAMP2 (receptor activity modifying protein 2)
- ACAN (aggrecan)
- CLDN15 (claudin 15)
- TMC8 (transmembrane channel like 8)
- TBX6 (T-box transcription factor 6)
- TRPV2 (transient receptor potential cation channel subfamily V member 2)
- SFXN3 (sideroflexin 3)
- RTN1 (reticulon 1)
- ZNF280B (zinc finger protein 280B)
- FER1L5 (fer-1 like family member 5)
- PRKCQ (protein kinase C theta)
- DPM2 (dolichyl-phosphate mannosyltransferase subunit 2, regulatory)
- ZNF28 (zinc finger protein 28)
- MAGT1 (magnesium transporter 1)
- RND2 (Rho family GTPase 2)
- XRCC5 (X-ray repair cross complementing 5)
